Methylparaben
Homo sapiens, Enrichr library LINCS L1000 Chem Pert Consensus Sigs

Set type: genes differentially expressed after treatment with a drug or compound
Resource: https://maayanlab.cloud/sigcom-lincs/#/Download

Up-regulated or higher (243):
BUB1 KDM5D FCGR2B MLPH BMP4 BRD4 RAMP1 CRYM IFIT1 HMGB1 HPCAL1 DNAJC12 CYP1B1 CEACAM6 SCD NDC80 SLC7A7 ACSL5 ABHD2 DDAH1 BRD2 PCP4 SORBS2 STARD7 CHN1
KIF11 PPP1R13B IGFBP4 FKBP5 NUSAP1 ZBTB18 ACSL1 SEMA4C ALDH3A2 DPY19L1 SNX10 MICAL2 ALCAM GALNT10 NEU1 FYB1 RBM47 THEMIS2 EDRF1 COQ8A CTBP2 AKR1C3 PTER BARD1 FCGR2A
TBC1D8 TDO2 ENO2 TXNIP INTS6 LPCAT1 PIR CEP350 PRC1 ACTA1 SLF2 FARP1 TFAM BCHE ING3 P4HA1 EBP CCR2 IRX5 GNA14 PTGS2 GREB1 ZNF148 CCR1 FBP1
CDC25B MYL2 CNPY3 DHRS2 MRPS16 AKAP13 GPER1 PRR15L EPCAM INTS8 RERE GUCY1A1 MYL1 RAD51C TRIM24 NKX2-1 ENO3 ADCY1 SULF1 OAS1 MYH2 RTN3 CLDN3 FUCA1 ADGRF5
KLHL41 ADAM9 GALNT11 PARP8 AKR1C1 PDE4DIP PIP5K1B MCOLN1 PLAAT3 RNASE1 CNNM3 CLIC2 DPYSL2 CD4 DEPTOR RXRA MERTK AGR2 PCDH9 INPP4B INSR RHOB GLB1L2 EPHX1 TXNDC9
CRIP2 EIF1AY CD86 PLCB1 IKZF1 MX1 PEX11A LYN VEGFA FADS1 FCGR2C DIO1 ST3GAL5 SELENBP1 SLC39A4 ALAD IDH2 SORBS1 RMND5A ENPP4 LMO3 HELLS LIMCH1 HNMT ZBTB38
TOP2A CP UCP2 TNNC2 RAP2A GPX2 GRIA2 CEMIP AMIGO2 RPS4Y1 SLC11A1 HSD17B12 TGFBI CKM HS3ST1 CD1E MCTP1 KIF20A BSCL2 KCNS3 APLP2 TM7SF2 LILRA2 TBC1D9 ITGA8
ABCB6 SFXN3 GGCT DDX3Y RPRD2 ACTC1 CIT ATP8A1 FPR1 YKT6 PPIG C4BPA UBE2C NRCAM TRIB2 G6PD MYBPC1 FOXA1 NAT1 PHACTR1 ARL6IP5 SIDT2 GOLIM4 MEF2C ALOX5
RBPJ SFTPB MAOA MX2 NQO1 DHCR24 C2 TNNT1 RAB20 PIK3R1 E2F2 SLC47A1 CCNF PFKM TLR4 OLFM1 MB TTN PGC CAMKK2 GPD1L AKR1C2 APLNR POPDC3 SLN
ELOVL2 DLGAP5 NPC2 SFTPA2 PRUNE2 CADPS2 CDK5RAP3 PLAC8 CHP1 ABCA3 CCP110 CBR3 CYP4B1 USP13 SMYD3 TREM1 SLC20A1 RPS6KA5

Down-regulated or lower (247):
KRT15, RGS1, TRIM29, TGFBR2, STK10, G0S2, FSTL3, CMPK1, COL14A1, RHCG, CRISP3, PLBD1, OPHN1, MT1M, KRT1, SFRP1, S100A2, GRAMD2B, SPRR1A, MMP12, WLS, TUBB2A, ADAT1, DNAJA3, LUM,
SERPINB3, FGFBP1, FOXF1, GABRP, C1S, SCD5, RNF24, SERPINE2, PRDX2, PERP, VNN1, EDN3, SERPINB1, EPHA3, TMEM45A, MCL1, CRCT1, F3, VPS28, COG5, AHSP, EHF, RBP1, LIMA1, ASNS,
LY6D, BEX4, SERPINE1, DDX21, DNM1L, KRT6A, GSTA1, COL15A1, S100P, PKP2, CAV2, PI3, ADRB2, AGAP1, S100A7, GATM, KCTD12, IL18, SPRR1B, ETHE1, ATP10D, FSTL1, TACSTD2, ARG1, TNFAIP3,
WTAP, CAMK2N1, MATN2, CRABP2, OGN, GOLT1B, KRT13, DUSP1, R3HDM4, PCK1, SOD2, CCN2, SST, PHLDA1, CYP27B1, BEX3, MPO, SPINK5, MRPS35, PKP1, NSG1, TOX, CXCL2, EFEMP1, TPBG,
SSPN, DSG3, IFRD1, TRIB1, SERPINB2, AMPD3, DBN1, SMARCD3, CHAC1, CLCA1, SRI, SLC2A3, CYTL1, MT1E, CXCL8, GAL, FERMT1, MIA, FOXF2, IGF2BP3, SLC35G2, RND3, IFNGR1, SGCE, PITX1,
DSP, LARP6, ATF3, SNAI2, ROBO1, KLF5, CHIC2, KIF5C, PXDN, ZYX, YIF1A, KLK10, PDZK1IP1, LXN, ZNF652, ITGA6, APOA1, HBB, CHP2, COL3A1, KRT14, PLAGL1, CHI3L1, AUTS2, JCHAIN,
KRT5, INTS13, YARS2, PTCH1, PJA1, ITM2C, POSTN, IFITM3, EIF5A, GJA1, TP63, PTGDS, RBP4, APOE, CX3CL1, SIRT3, OLFM4, SPRR3, MAP7, PNO1, MT1X, FGFR1, RNF11, KRT23, FERMT2,
LTBP1, UBE2E1, HBD, SRGN, WASHC4, LCN2, CHMP6, MAMLD1, KRT16, F2RL1, GCG, MMP9, SGK1, MXRA7, JAM3, SCRG1, BEX1, FABP5, BMP2, IL1R2, PDGFRA, CGA, SPRR2B, CA2, FGFR3,
PPP1R15A, RGS2, DSG1, KRT6B, PLK2, GAS1, CNN3, ANO1, AHNAK, COL9A3, STRN3, IRF1, SINHCAF, GCH1, CLDND1, ERGIC2, KRT17, S100A9, LYPD3, CD164, ITM2A, IKBKE, SNCAIP, SERPINB4, CD52,
SCGB2A1, SLC4A1, PEG10, SERPINB5, ETNK1, CSTA, BBOX1, DDX47, PYCARD, SLPI, ZNF185, RGCC, DLD, ARHGDIB, TFRC, FOXC1, CHIT1, NPIPB3, KLHL21, BICC1, TTYH1, GPC3
